Set: LJP005 HS578T 3H-dovitinib-10
Species: Homo sapiens
Database: Enrichr library LINCS L1000 Chem Pert
Set type: genes differentially expressed after treatment with a drug or compound
Resource: https://clue.io/

Up-regulated or higher (58):
AKT3, ASS1, OLFM1, GAS1, APOLD1, DES, TFPI2, GPNMB, ANKRD10, STK26, S100A8, PCP4, S100A9, CXCL5, MAOA, KHDC4, KDM3A, SLC35F2, ACSL1, NR4A2, CCL18, APOE, GOLM1, NFKBIA, GABBR2,
CYP1B1, SLC1A3, CXCL1, INSR, LMO3, FUCA1, MXI1, BLNK, CXCL8, RGS1, S100A7, HMGCS1, TNS1, EPHX1, SAT1, CCL20, IRS2, CHI3L1, ID2, WASF3, RAB27A, GOLGA8A, PLOD2, KCNMA1, SYNE1,
SLC2A3, KCNJ16, RPS6KA2, ZBTB18, HOPX, CDKN1A, FOS, FHL1

Down-regulated or lower (53):
HSPA8, LY6E, SLC20A1, EDN1, HMGA2, GADD45A, IFI44L, MX1, CASP1, PDLIM1, SRPX, PCK1, PMAIP1, MAT2A, LAPTM4B, HLA-DQA1, MYC, EIF5, JUN, TRIB2, ACAN, SERPINE2, DDIT4, ENO1, CCND1,
OAS2, MAP1B, PHLDA1, EIF4A1, NT5E, AMIGO2, CD36, ADRB2, AREG, DENND1B, PLEKHF2, TGFBR2, THBS1, FOSL1, CCNE2, TGFBI, IER3, PHLDA2, DKK1, ARL4C, SPRED2, DKK3, CXCL14, DUSP6, UGT2B28,
ETV1, MAF, CCL2
